Mapping Allelome Tissue-Specific Allelic GSE75957 38
Mus musculus, Enrichr library RNAseq Automatic GEO Signatures Mouse

Study: GSE75957
Set type: genes differentially expressed between conditions of a GEO RNA-seq study

Up-regulated or higher (250):
Htra1, Crispld2, Il6st, Cdon, Rasgrf1, Postn, Dclk1, Slc7a11, Rnf217, Erbin, Nfkbiz, Bcl2l11, Cp, Nfia, Myh11, Setbp1, Prlr, Plek, Antxr1, C1ra, Gm42669, Vasn, Dgka, Traf5, Gsn,
Tgif1, Thbs2, Met, Mt2, Prkca, Galnt15, Sting1, Icam1, Arc, Pde4b, Nf1, Epcam, Dpt, Fbn1, Prss23, Pbx1, Gls, Lratd2, Fat4, Cd55, Mfsd6, Medag, Ccn1, Naaladl2, Sfrp2,
Nr4a3, Mpeg1, Pde3b, Dpep1, Atp8b1, Creb5, Tiparp, Ccdc107, Mtrnr2l7, Pdk4, Gm42927, Col27a1, Cldn3, Lsp1, AI607873, Mt1, Ccn2, Skil, Dusp1, Cxadr, Vcam1, AC132444.6, Zeb2, Plxdc2, Clmp,
Chka, Cask, Zeb1, Mmp19, Gfpt2, Zbed6, Gas7, Slit3, Itih5, Sox4, GM21897, Spred1, Pde4d, Dusp6, C4b, Sele, Serping1, Atrx, Fzd1, Tank, Tnfaip3, Hmcn1, Timp3, Celf2, Fbln2,
Adamts1, Serpina3n, Clec2d, Baz1a, Zfp36l1, Nek7, Kmt2e, Ebf1, Arhgap35, Gm44715, Ier3, Dock10, Ptgs2, Crebbp, Col14a1, Pla1a, Col6a1, Ccnl1, Btg1, Cd24a, Aff1, Boc, Ddr2, Cop1, Ecm2,
Antxr2, Lrrn4cl, Fap, Rnase4, Jam2, Jmjd1c, Ifi204, Nfib, Gvin4, Ptprc, Tcim, Stat5b, Tlr4, Ptp4a1, Errfi1, Egr1, Fmn1, Fos, 9930111J21Rik2, Runx1, Rel, Irak3, Fst, Plet1, C3,
Prrx1, Mmp12, Lhfpl2, Aqp1, Ripk1, Nbea, Clu, Aebp1, Col6a2, Tnxb, Tlcd4, Rhoq, Sorl1, Igfbp5, Nfkbia, Ncapd2, Osmr, Apoe, Uggt2, Junb, Gm21769, Emilin2, Gm17132, Kdm7a, Ogn,
Lama2, Homer1, Cblb, Zfp36, Ltbp4, Fcgbp, Emp1, Egfr, Vim, Map3k20, Qser1, Slfn5, Tnfrsf11a, Gm17131, Fat1, Peak1, GM21962, Plce1, Irf1, Thbs1, Ifrd1, Tm4sf1, Col5a3, Cped1, Dnajb4,
Zbtb20, Zhx3, Dcn, Hectd2, Ptbp2, Pnrc1, Nr1d2, Igsf10, Ptgfrn, Mmp2, Thsd4, Chd9, St8sia4, Smpdl3a, Zfp827, Notch1, Tbc1d2b, Nfix, Ppp3ca, Thbs3, Svep1, Foxp1, Abca8a, Cd44, Pi15,
Kansl1l, Il4ra, Stat5a, Cemip2, C1s1, Eif4a1, Csf1, Gem, Col15a1, Spry2, Rbms3, Mbnl1, Ctsc, Scd1, Pdzrn3, Serpinf1, Tet2, Ptn, Sorbs2, Slc12a2, Cebpd, Il13ra1, Ttn, Timp2, Sned1

Down-regulated or lower (250):
Aamp, Abcb1a, Abcb1b, Abcd4, Acaa1a, Acvrl1, Adgrf5, Adgrg6, Afap1l2, Akt1, Amot, Ankrd13a, Anp32b, Ap1b1, Ap2a2, Aprt, Arf2, Arhgef16, Arid3a, Arl6ip1, Ass1, Atp5mc3, Atp6v0c, Atp6v0d1, Atxn10,
B3gnt7, Bahd1, Bbx, Bclaf3, Bend4, Bkgd, Brd3, Brms1l, Brpf3, C2cd2, Ca4, Camsap3, Cdh3, Cdh5, Cds1, Chchd2, Ckb, Clip2, Cmtm4, Cox5a, Creb3, Ctdspl, Ctsa, Ctsd, Ctsj,
Cul4b, Cul7, Dbnl, Ddb1, Dhcr24, Dlg5, Dsc2, Dusp9, Dynll2, Dysf, E2f8, Elovl1, Epas1, Epn1, Epn3, Eps8l2, Erlin2, Esam, Exoc3l4, Ext2, Fbxl19, Fbxo21, Fbxw8, Fignl2, Fscn1,
Fstl3, Galns, Gata2, Gga2, Gjb2, Glmp, Gm10182, Gm11410, Gm13394, Gm15542, Gm8797, Gna11, Gnb2, Gpr137b, Gprc5c, Grb10, Hadh, Hba-a1, Hbb-bs, Hbb-bt, Hic2, Hmgcl, Hmgn1, Hmgn2, Hmgn5,
Hprt1, Hsd17b4, Htatsf1, Igf2, Igfbp2, Ilk, Jade3, Jag2, Kank1, Kat14, Kazn, Kctd17, Klhl13, Klhl22, Krt8-ps, Las1l, Lasp1, Ldhb, Ldlrap1, Lepr, Lgals9, Limk2, Llgl2, Lonp2, Lonrf3,
Lpcat3, Lzts2, Maea, Maged1, Maged2, Maoa, Map2k1, Mapre2, Mbnl3, Mdh2, Mest, Mfsd2a, Mgll, Morc4, Mta3, Mtmr4, Muc1, Myl4, N4bp2, Naga, Natd1, Ncbp2, Ndufs2, Nectin2, Nid2,
Nrk, Obsl1, Olr1, Pabir2, Pard6g, Parm1, Pbx2, Pcbp1, Pde10a, Pdlim1, Pea15a, Peg10, Peg3, Pex13, Pex5, Phf13, Phlpp2, Pik3r3, Pkp2, Plbd1, Plekha7, Plekhh1, Plin3, Pparg, Ppfibp2,
Ppp2r2c, Prdx4, Prkcz, Prss8, Psmb4, Rad21, Rap2c, Rbbp7, Rbms2, Retreg3, Rflnb, Ripor1, Rnd2, Rpl35rt, Rps2, Rxra, Samm50, Sec24c, Septin4, Septin5, Septin8, Serpinb6b, Serpinb9b, Serpine2, Sfmbt2,
Sin3b, Slc13a4, Slc16a1, Slc16a3, Slc16a9, Slc2a1, Slc38a1, Slc38a4, Slc38a6, Slc40a1, Slc45a4, Slc4a2, Smpd1, Stard8, Stmn1, Stra6, Stxbp2, Synb, Tacc2, Tardbp, Tbc1d10b, Tbrg1, Tdrp, Tead3, Tfeb,
Tfrc, Tinagl1, Tmem106a, Tmem150a, Tmem94, Tpcn1, Trim41, Trim6, Tro, Trpv2, Tsen34, Tspan9, Ttc7b, Uaca, Uba6, Ube2z, Unc119, Unc119b, Unc5b, Vps26c, Wnk3, Wwc1, Wwc2, Zfp36l3, Zim1
